# CPC004 MCF7 6H-menadione-10.0

Organism: Homo sapiens
Source: Enrichr library LINCS L1000 Chem Pert
Set type: genes differentially expressed after treatment with a drug or compound
Resource: https://clue.io/

Up-regulated or higher (31):
KIF17 SH3BP5 FRZB ATG12 KIF25 B9D2 APOE HUS1 CRB1 DDB2 NUBP2 NRG1 NOC2L RPAP1 ALPG IFNA2 PTK2B AMDHD2 COMMD8 DGCR6L BNC2 CORIN TDRD3 LDHC ITGB4
HDGFL3 GOLGA2 CNPPD1 ITGA2 CASKIN2 UBQLN2

Down-regulated or lower (17):
DMAC2 TMEM97 IGFBP1 MYC SMC4 TUBB6 ARL1 ASGR1 CHD7 AFM B3GNT1 MELK DENR DECR2 FANCE HNRNPDL COPS8
